Gene list: Cstf2t OE mouse GSE2002 sample 866
Species: Mus musculus
Database: Enrichr library Gene Perturbations from GEO
Study: GSE2002
Set type: genes differentially expressed after knockdown, knockout, mutation or overexpression of the named gene
Resource: http://www.ncbi.nlm.nih.gov/geo/

Up-regulated or higher (281):
Adm, AF251705, Aldoc, Anapc11, Anxa3, Anxa4, Appl2, Arhgdia, Arln, Atp5pd, Atp6v0e, AY036118, Basp1, BC017643, BC031181, Birc5, Blnk, Bnip3, Bnip3l, Bsg, Btg1, Bud31, Ca12, Calm2, Calr,
Card19, Cat, Cbr4, Cbx4, Ccl2, Ccl3, Ccl4, Cd53, Cd68, Cd72, Cdkn1a, Cebpb, Cfp, Chchd2l2, Chmp5, Cited2, Cks2, Clptm1l, Copa, Cox17, Creld1, Creld2, Crtap, Csde1, Cstb,
Ctsa, Ctsd, Ctsk, Cxcl2, Cyb5a, Cytip, Ddit3, Ddit4, Ddx3x, Dnaja1, Dnajb11, Dnajc15, Dok2, Dynll1, Eef1b2, Eef1e1, Egr1, Eif4a2, Eif4a3, Eno2, Ephx1, Ero1a, Esd, Ets2, Fabp5,
Fam162a, Fau, Fndc3a, Fth1, Gaa, Gabarap, Galk1, Gapdh, Gbe1, Get3, Ghitm, Glmp, Gm10269, Gm10709, Gm12191, Gm12481, Gm12508, Gm13430, GM20253, Gm3150, GM3601, Gm5805, Gm6402, Gm6788, Gm9790,
Gng5, Golm1, Gpi1, Gps1, Gpx1, Grb2, H2-M3, H3f3b, Hax1, Herpud1, Hikeshi, Hilpda, Hk1, Hmga2, Hmox1, Hscb, Hsp90aa1, Hsp90b1, Hspa4l, Hspa5, Hspa8, Dap, Iars1, Ier3, Ifi44,
Il1rn, Isca1, Itm2b, Itm2c, Jpt1, Ldha, Lgals3, Lgals3bp, Lgals9, Lilrb4a, Lipa, Litaf, LOC100044627, LOC100503055, Lonp1, Lrp10, M6pr, Manf, Marcksl1, Mesd, Mgst2, Mif, Mrpl12, Msrb1, Naglu,
Ndrg2, Ndrg4, Ndufs3, Ndufs6, Ndufv3, Neat1, Nedd8, Nfkbia, Nrp2, Odc1, Ostc, P4ha2, P4hb, Park7, Pdcd6, Pdia3, Pdia4, Pdia6, Pebp1, Pfkl, Pfkp, Pgam1, Pgm2, Picalm, Plek,
Plin2, Plk2, Plod2, Ppib, Ppme1, Prdx5, Prelid1, Psmb6, Ptgs1, Ptpn22, Rab8a, Rac2, Rarb, Rbpj, Rere, Rhoc, Rnf126, Rpl19, Rpl23, Rpl26, Rpl31-ps12, Rpl31-ps17, Rpl34, Rpl35, Rpl36,
Rpl36a, Rpl38, Rpl39, Rpl8, Rpn1, Rps12, Rps14, Rps21, Rps23, Rps27rt, Rps5, Sap30, Sars1, Sdhaf4, Sec61g, Selenbp1, Selenof, Selenos, Serp1, Spp1, Slc15a3, Slc16a3, Slc20a1, Slc25a3, Slc2a1,
Slc35b1, Slc39a11, Slc6a12, Slc6a13, Snrnp27, Snrpn, Sorl1, Spcs2, Spcs3, Sqstm1, Sra1, Srgn, Srm, Srp68, Stt3b, Sucla2, Sugt1, Sumo2, Tcp1, Tfrc, Tgfb1, Tk1, Tma7, Tmed3, Tmed9,
Tmem38b, Tmem98, Tnf, Tnfrsf9, Tomm6, Lcp1, Tpd52, Tpi1, Tpm4, Tpt1, Trappc6a, Trem3, Tuba1b, Tuba4a, Tubb6, Txndc5, Tyrobp, Ubb-ps, Uba52, Ugp2, Uqcrb, Usp18, Vamp8, Vdac1, Vegfa,
Vti1b, Wbp2, Wdr45b, Xpnpep1, Zbtb18, Zranb2

Down-regulated or lower (319):
3930401B19Rik, Acadm, Acat1, Acot1, Actb, Actr3, Adam17, Adam8, Adam9, Adgre1, ADSS, Ahcyl1, Ahnak, Aifm1, Akr1a1, Akr1b8, Anapc5, Anln, Anp32b, Anxa1, Anxa5, Apobec1, App, Aprt, Arhgdib,
Arpc2, Arpc5, Atp13a2, Atp5f1b, Atp5pb, Atp6ap1, BC005537, BC094435, Bzw2, Cacybp, Cadm1, Calm1, Camk1, Capn2, Capza1, Carm1, Ccl9, Ccnb2, Cct2, Cct5, Cd44, Cd52, Cd99, Cdc42, Cdc50a,
Cdt1, Chchd1, Ckb, Clec4d, Clta, Cmpk1, Cops3, Coro1a, Cox4i1, Cox5a, Cox6a1, Cpne3, Crip1, Cse1l, Csf1r, Cst3, Cstf3, Ctnnb1, Ctsb, Ctsc, Ctsl, Ctss, Cx3cr1, Cxcl16, Cybb,
D17H6S56E-5, Dab2, Dapk1, Ddx3y, Dek, Dhcr7, Dhx15, Dnmt1, Dram1, Dync1h1, Dynlt1a, E430024C06RIK, Ech1, Eef1a1, Eif2s3y, Eif3a, Eif3f, Eif4a1, Eif4h, Eif5, Eif5a, Elovl5, Emc2, Emp1, Emp3,
Eps8, Erdr1x, Esyt1, Etfa, Fads1, Fam111a, Fcgr3, Fdps, Fh1, Fkbp3, Flna, Glipr1, Glud1, Gm10221, Gm10268, Gm11847, Gm3579, Gm4076, Gm8225, Gnb2, Gns, Got1, Gpaa1, Gpr137b, Grk2,
Grn, H1f0, H2-D1, H2-L, H2ac23, H2az1, H3f3a, H3f5, Hat1, Hck, Hexa, Higd2a, Hmga1b, Hmgcs1, Hmgn1, Hmgn2-ps1, Hmgn5, Hnrnpa3, Hnrnpf, Hpcal1, Hsd17b12, Hspd1, Idh2, Ifi30, Ifitm3,
Ifrd1, Igf1, Igf2r, Igfbp4, Igsf8, Ik, Ilk, Impdh2, Ipo5, Ipo7, Itpr3, Lamp1, Lbr, Lgals1, Lgmn, Lmna, LOC100503721, LOC100504949, LOC630855, Lpl, Lrrc58, Lst1, Ly86, Lyz1, Mad2l1,
Manba, Mapk6, Mcm4, Mcm5, Mcm6, Mcmbp, Mcub, Mfsd1, Mpeg1, Msmo1, Mt2, Mtm1, Myadm, Mycbp2, Mycn, Naa20, Nap1l1, Ndfip2, Ndufb8, Nme1, Nop10, Npm1, Nptn, Nrros, Nsdhl,
Nucleolin, Nudcd2, Oaz1, Oaz1-ps, Olfm1, Otulinl, Oxct1, Paics, Parp1, Pcca, Pcna, Pde2a, Pld4, Plp2, Pltp, Plxnb2, Ppic, Ppm1g, Ppt1, Prkch, Prpf8, Cap1, Psma3, Psma4, Psmb7,
Psmd14, Ptpra, Ptprc, Pmp22, RAB1, Rabac1, Rack1, Ranbp1, Rbbp4, Rbbp7, Rbm3, Rcc2, Rcn2, Reep5, Rnaset2a, Rnf128, Rnf130, Rnh1, Rpa1, Rpl11, Rpl12, Rpl14, Rpl14-ps1, Rpl17-ps9, Rpl18,
Rpl4, Rpl7a, Rplp0, Rps15a, Rps18-ps6, Rps2, Rps25, Rps26, Rps29, Rps6, Rps6-ps4, Rrm1, Rrm2, Rtn4, S100a10, S100a11, S100a4, S100a6, Samm50, Scarb1, Scd2, Sdhc, Sdhd, Serinc3, Sft2d1,
Slc16a1, Slc1a5, Slc38a2, Slc39a6, Slc3a2, Slc44a1, Slc4a7, Lat2, Smc4, Smdt1, Smpdl3a, Smpdl3b, Snx17, Snx2, Acat2, Spi1, Sqle, St3gal5, St3gal6, Stap1, Taldo1, Tecr, Tfdp1, Tipin, Tkt,
Tm9sf2, Tmco1, Tmed10, Tmed2, Tmem205, Tmsb4x, Tnfsf13, Trip6, Uba2, Uchl3, Uqcrc1, Vdac2, Vim, Vma21, Wasf2, Wnk1, Ybx3, Ywhaq, Zfp277
